Isometheptene
Homo sapiens, Enrichr library LINCS L1000 Chem Pert Consensus Sigs

Set type: genes differentially expressed after treatment with a drug or compound
Resource: https://maayanlab.cloud/sigcom-lincs/#/Download

Up-regulated or higher (248):
CDK5R1, PLXNA1, DIRAS3, MAN1C1, MATN2, NRN1, TSPAN8, CPVL, TMEM35A, BCAS1, PRSS3, CST1, ALDH1A1, EPB41L2, SMC1A, COCH, TLK2, MCCC2, BCAS3, ACTB, FBP1, CNTNAP2, GSTZ1, SSX1, ITGA6,
IGF2BP3, SLC38A2, HSPA8, DLK1, NEFH, WSB2, WLS, ESRP1, ABCG2, SCAMP1, ALAD, PERP, SCD5, HMGA1, APH1A, NCALD, DNM3, CDC42, LYZ, MMP7, MAP7, SCML1, PDP1, MMP12, NFATC3,
DCTN2, NEFM, CXADR, SLC35F2, PIP, CYP1A2, FAXDC2, SPINT2, RNASET2, CHRM3, PUF60, PLAT, GABARAPL1, SVIL, PLLP, RHOBTB3, LXN, CD59, MAP1B, CCNB1, MXRA8, COPS5, RALGDS, ISL1, P2RY13,
KCNN4, LGALS4, TCN1, DLST, GPX2, YAF2, GOLGA8A, CFD, COL1A1, TP63, HS2ST1, CIAPIN1, PJA2, SORL1, S100P, ESD, SH3BGRL, SC5D, CNDP2, CS, TESK1, ICA1, NRGN, DKK3, PDIA3,
SRRM1, CHEK2, SLC12A2, FAR2, NR2F1, DLD, RPF1, YWHAE, KIT, PKIA, NKX3-1, AP1S1, TCIM, FCGBP, SERPINF1, DNMBP, CTSB, ELAVL4, RCAN2, ANXA1, CA2, AGR2, PECR, MORF4L1, GCNT3,
ALDH5A1, SPAG1, SYT1, SRSF4, IL2RG, GREM1, STEAP3, CD177, TRMT5, TMEM255A, DDIT3, EPB41L4B, RDX, CCDC59, NPEPL1, C3AR1, OLFM4, F2RL1, MPZL2, GTPBP8, TRIM29, WASHC4, CTSZ, SNAP91, CASP10,
NUPR1, DSP, PPT1, EIF5A, LTF, KCNK1, TNFSF13, TMC5, HSPH1, RIPK2, PTGES3, RCAN1, COL14A1, CEACAM6, OPHN1, ADD3, RRS1, CRISP3, TFRC, R3HDM2, SIDT2, GPATCH8, PRB3, CTPS1, JAM3,
CFTR, TMPRSS2, SLC31A2, NOX1, PBX3, SLC16A1, BAG2, ADAMDEC1, TSPAN1, FGF13, KRT20, NVL, ZBTB18, LGR5, FAIM2, MYLK, SDCBP, PDCD4, DMBT1, CSGALNACT1, NELL2, ATP10B, ESYT1, RAB5C, PIP5K1B,
TESC, SLC15A2, NR1D2, BHLHE41, EPCAM, CSTA, SERINC5, DMD, HNRNPA0, SORBS2, PAN2, RNF128, TMPRSS4, RGS4, PLEKHB1, DHFR, PLA2G2A, DPYSL3, PIGR, CD44, DNAJC15, MSMB, UBA7, TBX3, PGD,
PSMD6, PRB1, FOXC1, MANSC1, REPIN1, SPARC, PKP2, IQGAP2, CYP39A1, PRR4, NUCKS1, PIP4K2C, NLRP2, HAMP, RGS5, TLR4, PHF10, HDAC1, ENC1, CDS1, IL6ST, RNF38, TRIM36

Down-regulated or lower (249):
BHMT2, ESR1, PTGER3, ANK2, ZNF586, USP9Y, CHAC1, NEU1, CSRP2, MT1E, CRABP2, DHTKD1, BET1, INPP5A, RBP1, CALR, MYCN, ALDH1A3, RPS4Y1, GPM6B, ASS1, FZD4, DNAJB1, TPBG, RND3,
MAB21L1, CAMKK2, ECHDC3, ASB13, ELK3, HPGD, NPR1, IER5, PPP1R3C, IMPA2, SHCBP1, CYP4B1, IL6R, TMEM158, CHAD, BMP2, CLU, SCG5, ANXA9, PFKFB3, TOX, CDK2AP2, ANKRD36, BDH2, PMM2,
CRNKL1, CEBPD, PLA2G4A, PDZK1, POLG2, LGMN, RHOD, RASIP1, OBSL1, KRT7, CLEC3B, MGLL, TFPI2, FGB, SPON2, FABP4, CAVIN3, TWIST1, CTSA, TRIM9, SCARB1, RUNX3, ATP10D, HSPA2, TTC39A,
FGG, LRIG1, DDX3Y, CRCT1, PAPSS2, IGF2R, ASMTL, HBB, NOTCH2NLA, PLOD3, ITGA4, STC2, TNS3, KIAA0753, TES, IL1A, CARHSP1, SERPINA3, MFAP5, TYMP, ZNF217, PEG10, FOSL2, GSTP1, NLGN1,
VPS4B, CHRNA9, EHD2, MRPS2, SLC43A3, TCEAL9, SEMA4C, GSTA4, MT1F, TRIO, KCNE4, MRPS16, LAMA5, PCDH17, EIF6, TBC1D16, TGM3, SFRP1, RUNX1T1, KDM5D, GALNT14, MT1G, CD34, MT1HL1, NEUROD1,
CDC25B, PIK3C2A, PIKFYVE, PCLAF, GPX7, NOX4, TIMP2, SERPINE2, TMCC1, SPON1, RBPMS, MDFIC, TFF3, UGCG, ZMIZ1, MB, SRPX2, LAMB2, TST, RBKS, CBLB, GNAI1, S100A14, ZNF22, CHRDL1,
ABHD6, PCOLCE2, CYP17A1, PPP1R16B, MAMLD1, FOLR1, APMAP, PLEKHM1, RABAC1, PPIF, GPX3, SLC24A3, TTC19, MN1, DUSP5, GLS, RHOBTB1, SDF2L1, ALB, ADAM9, C4BPA, CX3CR1, POSTN, EIF5B, GPX1,
PXDN, DCPH1, PTPRE, SLC39A6, RAB27A, SSR4, LPP, KCNS3, NPY1R, SERPINB2, PAX5, BICC1, PPP2R3A, UBE2A, HPN, ZNF264, LCK, CA12, BCAM, KLK5, G0S2, SEC24C, GEM, KDSR, CXCL5,
MREG, NETO2, GSTT1, CCNG2, SCAF4, HMG20B, METRN, LPCAT1, FABP7, IGFBP4, TTI1, TCF7L2, PDZD2, FKBP11, GHR, CACNA2D2, IFI27, RHOB, SERPINB4, CPNE1, NFKBIB, TGM1, OLFML3, BCHE, SIRPA,
NPIPB3, WT1, SERPINB9, MT1H, SCAND1, EIF1AY, NTS, PTGS2, DHRS2, AMACR, MFSD12, TFAP2C, TP53I3, HP, PREB, TXNDC9, MGAT2, GNG11, GALNT11, LPL, DNAJC12, ZNF544, EMX2, OXTR
